Gene list: ERBB3
Organism: Homo sapiens
Source: Enrichr library LINCS L1000 CRISPR KO Consensus Sigs
Set type: genes differentially expressed after knockdown, knockout, mutation or overexpression of the named gene
Resource: https://maayanlab.cloud/sigcom-lincs/#/Download

Up-regulated or higher (244):
ABCG2, ABI2, ACOT9, ADAM10, ADGRE1, ADK, ADM, AFF4, AGPS, AGTR1, AK1, AK2, ANGPT2, ANTXR1, AP1S1, APBB2, APOBEC3B, AREG, ARPP19, ASS1, ASXL1, ATF6, ATP6V1C1, BCAP29, BCAT1,
BMP2, BMPR1B, BTG3, CAST, CBX1, CCDC6, CDC42, CDC73, CEBPG, CGA, CGGBP1, CHEK1, CHN1, CLIC3, CLTB, COL2A1, COL9A3, CORO1C, CRABP1, CRABP2, CREB3L1, CTSZ, CXCL8, DCUN1D4, DHRS2,
DLAT, DNM1L, DTNA, E2F2, ECM1, EDNRA, EEF1A2, EGFL6, EIF5, EIF5A, ERBB2, ETFB, ETS1, EXOC5, FABP5, FCGBP, FEM1C, FOXG1, FRS2, FXR1, FXYD5, GABPA, GAL, GBP2, GJA1,
GLUL, GMPS, GNA13, GOLT1B, GPC3, GPD2, GSK3B, GTF2I, GUF1, HEY1, HOXA10, HP1BP3, HSD17B2, HSPA1A, HSPA6, HSPB1, HSPB8, ID1, ID3, IKBKE, IL33R, INPP4B, IPO7, IRF1, ITCH,
JAM2, KLF3, KLF6, KLF9, KLHL24, KLHL7, KPNA4, KRT13, KRT14, KRT16, KRT5, KRT6A, KRT6B, LAMC3, LGALSL, LMNB1, LPL, LRRC17, MAGEA1, MAGEA10, MAGEA12, MAGEA3, MAGEA4, MAGEA6, MALL,
MAP4K4, MAP7, MAT2B, MDK, MEIS1, MMP1, MMP10, MRE11, MYO1B, NAA35, NAPG, NBN, NDC1, NEBL, NES, NMD3, NOLC1, NPM1, NPPB, NREP, OLFML2A, OPHN1, PAK1, PANX1, PBX3,
PCOLCE, PCSK1, PDCD6IP, PDE8B, PDZD2, PER1, PHLDA2, PI3, PIAS2, PKIG, PLA2G10, POR, PPBP, PRDX1, PRDX6, PRKAA1, PRSS21, PSMF1, PTBP3, PTHLH, PTX3, RAB8B, RDX, REEP1, RFTN1,
RFX5, RGS1, RHOC, RIT1, RNF115, S100A10, S100A2, S100A7, SAT1, SCAMP1, SCARB2, SCD5, SFN, SGCB, SIRT3, SLC12A2, SLC16A1, SLC7A11, SMAD5, SMARCE1, SNX11, SOHLH2, SORBS3, SORT1, SOX11,
SPAG9, SPATA20, SPINK5, SPRR1A, SPRR1B, SPRR3, SRPX2, SWAP70, SYNCRIP, TAF9B, TAGLN2, TBC1D1, TCIM, TCTN2, TENM3, TENT5A, TFDP2, TFG, TFRC, TIMM22, TIMP2, TM4SF1, TMEM158, TMEM45A, TMPRSS4,
TNNC1, TNNT1, TP53I3, TRIM29, TUBB2B, TUBB6, TWIST1, U2SURP, UBFD1, UCHL5, USP46, VIPR1, WAPL, WASF2, XPO4, YAP1, ZNF264, ZNF528, ZNF652

Down-regulated or lower (246):
ABCA8, ACSL1, ACSM3, ADH1B, ADIRF, ADO, AKR1C3, ALDH2, ALDH4A1, ALOX5, AMACR, AMIGO2, AMOTL2, ANGEL2, ANPEP, ANXA4, APMAP, APOD, APPBP2, ARFGEF2, ARHGEF10, ASF1A, ASRGL1, ATF1, ATMIN,
ATP11B, ATP2A2, ATP6V1D, AVL9, AZGP1, BCHE, BPHL, C7, CANT1, CASP10, CAV2, CCDC92, CCL19, CCL2, CCL4, CCNF, CCR1, CCR2, CD2, CD46, CD52, CFD, CHD9, CHMP6, COL14A1,
CPM, CSAD, CSF2RB, CSGALNACT1, CST7, CXCL12, CXCL9, CYBA, CYBB, CYP1B1, CYP4F3, DAPK1, DDAH1, DEFB1, DEGS1, DEPTOR, DMXL1, DRAM1, DSE, DUSP5, DUSP6, ECM2, EDRF1, EFEMP1, EFHD1,
EHD3, ENPP2, EPHX1, EPS15, ERBB3, ERBB4, ESR1, EVI2A, FADS2, FAM3C, FAM8A1, FBLN2, FCGR2B, FCGR2C, FCGR3B, FCN1, FKBP11, FRMD4B, FRZB, FXYD2, G0S2, GALNT1, GAS6, GNG11, GOLGA8H,
GPNMB, GRB10, GRB14, GREB1, GSAP, GZMA, GZMB, GZMH, GZMK, HECTD4, HMGCR, HMGCS1, HNRNPA3, HTRA1, ID4, IGF1, IGFBP5, INSIG1, IPO13, IRS2, ISCU, JCHAIN, KCTD12, KLRK1, KRR1,
LARP4, LCN2, LGALS2, LGR5, LIMCH1, LONP2, LSM5, LY75, LYST, LYZ, MAF, MAMLD1, MDFIC, MFF, MGAT2, MGP, MMP7, MMP9, MNDA, MPHOSPH9, MYLK, MYO5C, MZB1, NFIB, NISCH,
NKG7, NPY, NQO2, NR2F2, NR3C1, NRP1, NT5E, NUDT4, OLFM4, OSBPL3, OSBPL8, P2RY13, P4HB, PAFAH1B1, PBLD, PCF11, PDZD8, PIEZO1, PLA2G7, PLAAT3, PLAAT4, PLEK, PLIN1, PLN, PLPPR1,
PLXNC1, PPP1R1A, PRKCB, PRP4K, PTGIS, QPCT, RAB21, RARRES1, RASGRP1, RASSF2, RBM47, RBPJ, RCBTB2, RFC5, RHOB, RNF167, RTN3, S100A12, SCD, SEMA3C, SERINC5, SERPINE2, SFRP1, SFRP4, SH3BGRL,
SH3YL1, SLAMF7, SLC37A4, SLC39A6, SLC7A7, SMAD7, SNX1, SPARC, SPARCL1, SPINT2, SRGN, SRSF6, ST6GAL1, ST6GALNAC2, STK39, SUB1, SUCO, SULT1C2, TARBP1, TBC1D9, TCF15, TGFA, TIA1, TIMP3, TM7SF2,
TMCC1, TMEM14B, TMT1A, TOX3, TPCN1, TPD52, TRAF5, TRIB2, TSPAN8, UBE2J1, UBE2N, UBR2, USP14, VPS37B, WASHC4, WASL, WIPF1, XCL1, ZDHHC6, ZKSCAN1, ZNF318
